Docetaxel (Trihydrate)_C32
Homo sapiens, Harmonizome dataset Tahoe Therapeutics Tahoe 100M Perturbation Atlas

Docetaxel (Trihydrate) perturbation in C32 cell line (Tahoe Therapeutics)

Set type: drug perturbation
Association: gene-drug perturbation associations by differential expression of gene following drug perturbation
Measurement: gene expression by RNA-seq

Increased expression (100):
- IGFBP3 (insulin like growth factor binding protein 3)
- KMT2E (lysine methyltransferase 2E (inactive))
- NDRG1 (N-myc downstream regulated 1)
- TUBA1B (tubulin alpha 1b)
- RPL37A (ribosomal protein L37a)
- ADM (adrenomedullin)
- BHLHE40 (basic helix-loop-helix family member e40)
- HILPDA (hypoxia inducible lipid droplet associated)
- RPS19 (ribosomal protein S19)
- HIF1A (hypoxia inducible factor 1 subunit alpha)
- KMT2C (lysine methyltransferase 2C)
- TMSB10 (thymosin beta 10)
- DDIT4 (DNA damage inducible transcript 4)
- RPLP2 (ribosomal protein lateral stalk subunit P2)
- CD74 (CD74 molecule)
- GDF15 (growth differentiation factor 15)
- RPS12 (ribosomal protein S12)
- TUBB (tubulin beta class I)
- KMT2A (lysine methyltransferase 2A)
- CD44 (CD44 molecule (IN blood group))
- RPS8 (ribosomal protein S8)
- TPT1 (tumor protein, translationally-controlled 1)
- RPL32 (ribosomal protein L32)
- RPL38 (ribosomal protein L38)
- PTMA (prothymosin alpha)
- AKAP9 (A-kinase anchoring protein 9)
- HSP90AA1 (heat shock protein 90 alpha family class A member 1)
- CDC73 (cell division cycle 73)
- GAPDH (glyceraldehyde-3-phosphate dehydrogenase)
- RPL19 (ribosomal protein L19)
- FTL (ferritin light chain)
- MKI67 (marker of proliferation Ki-67)
- TUBB4B (tubulin beta 4B class IVb)
- PTTG1 (PTTG1 regulator of sister chromatid separation, securin)
- RPS6 (ribosomal protein S6)
- NPC1 (NPC intracellular cholesterol transporter 1)
- IFITM3 (interferon induced transmembrane protein 3)
- TPI1 (triosephosphate isomerase 1)
- WSB1 (WD repeat and SOCS box containing 1)
- BRWD3 (bromodomain and WD repeat domain containing 3)
- RPL5 (ribosomal protein L5)
- TANC2 (tetratricopeptide repeat, ankyrin repeat and coiled-coil containing 2)
- TNPO3 (transportin 3)
- SETBP1 (SET binding protein 1)
- RPS20 (ribosomal protein S20)
- REV3L (REV3 like, DNA directed polymerase zeta catalytic subunit)
- RPLP0 (ribosomal protein lateral stalk subunit P0)
- SDC3 (syndecan 3)
- RAB6A (RAB6A, member RAS oncogene family)
- PIK3C2A (phosphatidylinositol-4-phosphate 3-kinase catalytic subunit type 2 alpha)
- NBEA (neurobeachin)
- NPM1 (nucleophosmin 1)
- NUP58 (nucleoporin 58)
- IL1RAPL1 (interleukin 1 receptor accessory protein like 1)
- VEGFA (vascular endothelial growth factor A)
- SREK1 (splicing regulatory glutamic acid and lysine rich protein 1)
- RPL30 (ribosomal protein L30)
- RPS27 (ribosomal protein S27)
- ICAM1 (intercellular adhesion molecule 1)
- EIF3E (eukaryotic translation initiation factor 3 subunit E)
- TMSB4X (thymosin beta 4 X-linked)
- QKI (QKI, KH domain containing RNA binding)
- RPS13 (ribosomal protein S13)
- RPS2 (ribosomal protein S2)
- RPL12 (ribosomal protein L12)
- SAMTOR (S-adenosylmethionine sensor upstream of mTORC1)
- CEP128 (centrosomal protein 128)
- RPS16 (ribosomal protein S16)
- TMF1 (TATA element modulatory factor 1)
- RNF145 (ring finger protein 145)
- RNF130 (ring finger protein 130)
- UBA52 (ubiquitin A-52 residue ribosomal protein fusion product 1)
- RIOK3 (RIO kinase 3)
- RPL21 (ribosomal protein L21)
- TUBA1A (tubulin alpha 1a)
- KTN1 (kinectin 1)
- ZNF385D (zinc finger protein 385D)
- RPL27 (ribosomal protein L27)
- RPL9 (ribosomal protein L9)
- RPS23 (ribosomal protein S23)
- AP3S1 (adaptor related protein complex 3 subunit sigma 1)
- LGALS8 (galectin 8)
- ANKRD11 (ankyrin repeat domain 11)
- SRRM2 (serine/arginine repetitive matrix 2)
- CPED1 (cadherin like and PC-esterase domain containing 1)
- DDX24 (DEAD-box helicase 24)
- RPL18 (ribosomal protein L18)
- TTC28 (tetratricopeptide repeat domain 28)
- RPL17-C18orf32 (RPL17-C18orf32 readthrough)
- CTTNBP2 (cortactin binding protein 2)
- RICTOR (RPTOR independent companion of MTOR complex 2)
- CSDE1 (cold shock domain containing E1)
- FOSL1 (FOS like 1, AP-1 transcription factor subunit)
- TOP2A (DNA topoisomerase II alpha)
- RPL36 (ribosomal protein L36)
- NCKAP1 (NCK associated protein 1)
- XRCC6 (X-ray repair cross complementing 6)
- GARS1 (glycyl-tRNA synthetase 1)
- SLC2A3 (solute carrier family 2 member 3)
- RPL11 (ribosomal protein L11)

Decreased expression (100):
VIM, FN1, ASPH, UBC, MAGI2, IMMP2L, HIVEP3, IFRD1, FRMD4A, AHNAK, FMN1, WWTR1, FNDC3B, VGF, TAGLN2, SERPINE2, PITPNC1, IFI16, S100A6, POTEF, ZYX, LOC112694756, LDHA, HSP90AB1, PCDH7,
UBR5, ZMYND8, EEF2, ERO1A, HSPA5, CALU, SCD, NPAS2, IGFBP5, RO60, DSCAM, PPFIBP1, VCL, GSN, DCT, COL19A1, PCBP2, YWHAG, KDM3A, MDGA2, TAX1BP1, ITPR1, P4HB, HMCN1, SLC25A36,
ANKRD12, RERE, NAMPT, TMEM178B, IQGAP1, ENO1, APLP2, LPP, APP, ITPR2, POLR2A, GAS7, ACTN1, GLG1, ACTN4, TIMP3, AGAP1, PABPC1, NPR2, SDC2, EMP1, TRIM2, TMTC2, BTBD9, NFKBIZ,
SPTBN1, MACROD2, LRMDA, ABL2, ACTG1, PI15, ANKRD28, LEF1, RBM33, MKLN1, PTPRJ, RHEB, B2M, NSMCE2, RHOA, DIAPH2, JUN, ACTR3, IGF2BP3, TSC22D1, ZFAND3, DDX17, TBL1XR1, AKAP13, ADNP
